CPC003 HA1E 24H-dau 5884 hydrochloride-10.0
Homo sapiens, Enrichr library LINCS L1000 Chem Pert

Set type: genes differentially expressed after treatment with a drug or compound
Resource: https://clue.io/

Up-regulated or higher (78):
NPM3 HRH3 PRPF18 KDM4A MOG ARSD KAT7 TAFAZZIN BRD3OS ITGA2B TJAP1 HUNK HACL2 DEFB1 ASMTL KERA UBR7 HFE NPR1 RAB11FIP2 ANAPC5 LY75 ACAA2 PATJ CTNNAL1
ENPP1 KRT4 ABHD6 PGAM1 NPRL3 LRP3 EPS8 CLCNKB IER3IP1 ITGB1BP1 CEP104 IQSEC3 IL16 ZNF10 CPNE6 DNMT1 EI24 CCND2 MARS1 P2RY13 CCDC30 ATP1B1 CDC14B ANK1 YME1L1
SNX11 KAT8 IFNAR1 HMGA2 TIMP3 PNP FOXM1 GAPDH NPM1 KHDRBS3 NPBWR2 LETM1 NRIP3 PRKCI TAPBPL LSM14A TAF1A KDM5B ATP6V0E1 PMP22 GCLC CDC42EP1 TM9SF1 H2BC8 RNF167
PPIC SPICE1 ZNF33B

Down-regulated or lower (36):
- ABCD3 (ATP binding cassette subfamily D member 3)
- APRT (adenine phosphoribosyltransferase)
- ARHGAP25 (Rho GTPase activating protein 25)
- ATG3 (autophagy related 3)
- BABAM2 (BRISC and BRCA1 A complex member 2)
- BLNK (B cell linker)
- BLOC1S1 (biogenesis of lysosomal organelles complex 1 subunit 1)
- CACNB1 (calcium voltage-gated channel auxiliary subunit beta 1)
- CALM1 (calmodulin 1)
- CD69 (CD69 molecule)
- CENPM (centromere protein M)
- CETN3 (centrin 3)
- CIB2 (calcium and integrin binding family member 2)
- CPS1-IT1 (CPS1 intronic transcript 1)
- CYP2A7 (cytochrome P450 family 2 subfamily A member 7)
- DHRS12 (dehydrogenase/reductase 12)
- DTNA (dystrobrevin alpha)
- EGR4 (early growth response 4)
- EVA1B (eva-1 homolog B)
- FMO2 (flavin containing dimethylaniline monoxygenase 2)
- FOS (Fos proto-oncogene, AP-1 transcription factor subunit)
- FXR1 (FMR1 autosomal homolog 1)
- HADHB (hydroxyacyl-CoA dehydrogenase trifunctional multienzyme complex subunit beta)
- HAVCR1 (hepatitis A virus cellular receptor 1)
- HCG4 (HLA complex group 4)
- HCG4B (HLA complex group 4B)
- MYDGF (myeloid derived growth factor)
- NOP14-AS1 (NOP14 antisense RNA 1)
- NXT1 (nuclear transport factor 2 like export factor 1)
- PLEKHJ1 (pleckstrin homology domain containing J1)
- PLXND1 (plexin D1)
- R3HDM4 (R3H domain containing 4)
- RAI14 (retinoic acid induced 14)
- SEC22B (SEC22 homolog B, vesicle trafficking protein)
- SMYD3 (SET and MYND domain containing 3)
- ZNF287 (zinc finger protein 287)
